Gene set: Thymus Generates Γδ Lin28B-Dependent GSE128163 4
Species: Homo sapiens
Database: Enrichr library RNAseq Automatic GEO Signatures Human
Study: GSE128163
Set type: genes differentially expressed between conditions of a GEO RNA-seq study

Up-regulated or higher (250):
ABCG1, ABLIM1, ABRAXAS1, ADAMTS7P1, ALDOC, AMPH, AOAH, APBB1, ARC, ARG2, ARRDC2, ARRDC3, ASIC1, ATF7IP2, ATOSA, ATP11A, ATP6V0A1, AUTS2, BIRC2, BIRC3, BTG2, BTLA, BTN3A1, CACHD1, CALN1,
CARMIL1, CCR4, CCR7, CCS, CD2, CD40LG, CD55, CD6, CDR1, CEMIP2, CH17-472G23.2, CH507-42P11.8, CHMP7, CHORDC1, CLDN1, CLEC2D, CLK1, CMYA5, CPEB2, CREM, CTLA4, CUBN, CYTIP, DCHS1, DDIT3,
DEDD2, DHRS3, DIP2A, DNAJA4, DNAJB1, DNAJB4, DNAJB6, EIF4A2, ELK3, ENC1, ENPP7P12, EPHX2, EPSTI1, EVI2A, EXT1, FAAH2, FAM13A, FKBP4, FLT1, FOXO1, FOXP3, FSBP, GADD45B, GBP2, GIMAP4,
GPCPD1, GPRASP1, GSTM2, GSTM3, HBP1, HLA-C, HLA-E, HOOK1, HSP90AA1, HSPA1A, HSPA1B, HSPD1, HSPE1, HSPH1, HYPK, IFI44L, IFRD1, IL21R, IL6ST, IL7R, INTS6L, IRAK2, IRF4, IRF9, ISG20,
ITM2A, ITPRIP, JAML, JMY, JUN, JUNB, KCTD12, KDM3A, KDM7A, KISS1R, KLHL24, KLHL6, LAG3, LAPTM5, LAYN, LBH, LEPROTL1, LMBR1L, LMO7, LRRC8B, LRRN3, LY9, MAGED2, MAML2, MAN1C1,
MCAM, MORC3, MPP7, MSL3, MTUS1, MX1, MXD1, MYLIP, NKD1, NLRP1, NPAS2, NR4A1, NR4A2, NR4A3, OXNAD1, P2RY1, PDCD4, PDK1, PELI1, PER1, PIK3IP1, PIM2, PLAG1, PLCXD2, PPFIA4,
PRL, PTCH1, PTK2, PTPRJ, PTPRU, RAB30, RAPGEF6, RETREG1, RGPD5, RGS1, RGS12, RGS2, RNASET2, RP1-34B20.4, RPL4P1, RSRP1, SAMD8, SARAF, SARDH, SATB1, SCARB2, SCML1, SCML4, SELENON, SENP7,
SERPINB9, SERPINE2, SESN1, SESN3, SFT2D3, SGTB, SIRAL2, SIRPG, SKIL, SLC2A3, SLC35B2, SNX25, SPIRE2, SPRY1, SSTR3, STAT1, STK17A, TAF1D, TAMALIN, TBC1D4, TCP11L2, TMIGD2, TNFRSF14, TNFRSF25, TNIP3,
TRABD2A, TRAC, TRAV1-1, TRAV1-2, TRAV10, TRAV12-1, TRAV12-2, TRAV12-3, TRAV13-1, TRAV16, TRAV18, TRAV2, TRAV20, TRAV21, TRAV23DV6, TRAV26-1, TRAV3, TRAV4, TRAV5, TRAV6, TRAV8-1, TRAV8-2, TRAV8-3, TRAV8-4, TRAV8-6,
TRAV9-2, TRBV12-3, TRBV19, TRBV2, TRBV20-1, TRBV24-1, TRBV29-1, TRBV4-2, TRBV5-1, TRBV6-1, TRBV6-5, TRBV9, TRIB1, TSC22D3, TSPYL2, TXNIP, WNT5A, YPEL2, ZC3H12A, ZNF154, ZNF331, ZNF354B, ZNF506, ZNF831, ZNF91

Down-regulated or lower (250):
CAD, MCM2, RCC2, CCDC34, SLC4A4, P4HB, FEN1, TUBB, RAG2, IGHV1-69-2, MCM6, OSBPL5, MKI67, DHCR24, RBBP8, EPHB1, TRDC, SCRIB, DNAJC9, CDK6, DISP3, NOTCH3, GAB2, PIM1, MCM3,
SYNE3, H4C4, VANGL1, EBNA1BP2, NHERF1, PRPS2, RB1, TIMELESS, PALM2AKAP2, SYK, PCGF5, BRI3BP, STN1, SMPD3, ERCC6L, KATNAL1, E2F1, BRCA1, SOCS2, ORC1, PCNA, ZBED4, TUBA1B, POLA1, CCDC86,
MYBL1, CEP128, DNAAF5, GCLM, SLFN13, YWHAE, MCM4, DBI, ZNF367, TOMM40, HMGB3, RP11-673C5.1, SRM, RECQL4, RRAS2, PHF19, HS6ST1, CDK2AP1, DNTT, ARHGDIA, IRAK1, KAT2B, TLR7, WSB2, GOLIM4,
FAM120A, DPP3, H3C3, CFH, TYMS, ICMT, SH3BP5, TFDP2, TRGC1, SLCO3A1, DYNC2I2, SPRED2, ETS2, CENPB, ZNF286A, CD99, BAX, MBD3, RGS18, RABL6, GTF3A, TRIM28, MCM10, CCT7, PDGFRB,
MACROH2A1, RP11-382A20.3, GUCY1A1, DDB2, CDC6, MTHFD1, DPYSL2, H4C11, CDKN2B, PRPF19, C1orf21, ZWILCH, CD79A, TRGC2, PIEZO1, ZWINT, POLA2, ALCAM, DDX39A, FADS2, TSHR, PTGDR2, DENND10, CENPU, SORT1,
NUCKS1, VCAN, ALYREF, NUP62, H3C4, UBASH3B, ADAMTS1, TUBG1, UHRF1, MDFIC, ATP6AP1L, CISH, TMT1A, PTGDR, SLC43A3, PSAP, RUVBL2, ADA, PGD, DOCK5, APOBEC3C, GSTP1, SAC3D1, DTX1, SETD1A,
GLO1, RCSD1, ABHD2, CEP70, CPT1A, MCM5, CBX1, MAPKAPK3, UQCRC1, LRRCC1, BAHCC1, LPCAT1, RDH10, JCHAIN, LAIR1, FOXM1, SUPT16H, RUFY3, DHFR, BOP1, AC013461.1, MAP1A, PSMD3, WDR18, FOXRED2,
IGF2R, CHAF1A, NRROS, RRM1, MSI2, GAS7, HDGF, GNPTAB, MEGF9, HNRNPAB, SLC27A4, PLXND1, RAD51, CLSPN, STMN1, POLD1, NSG1, LMNB2, MCM8, SPN, PTGER2, WDR5, UNG, MYB, NT5DC2,
MYBL2, SMC1A, HCFC1, DUT, SKAP2, DPP4, SPTLC2, SCN9A, PA2G4, H3C2, HRH2, UTP3, HIVEP3, CCND3, MAL, FASN, WDHD1, PTP4A2, TK1, WARS1, IL32, TALDO1, MAZ, GALNT2, HMGN5,
E2F2, REPIN1, TXNDC5, ATAD3A, MFHAS1, CPPED1, CXXC5, SLC1A4, SEPTIN8, C12orf75, UCK2, NCOA5, HIRIP3, LRRC59, MCM7, PSMC3, ADGRG1, MRPL12, ANAPC11, NOTCH1, CDT1, SSRP1, FAM53B, SKA3, AEN
